Organism: Homo sapiens
Source: CM4AI KOLF21J CRISPRi Gene Perturbation Atlas, Harmonizome

Up-regulated genes (248):
ABCG8, ACP2, ACTB, ADAM12, ADAM18, ADRB1, AKR7L, ALKAL1, ANKRD36B, ANXA8, APLNR, APOBEC3H, AQP3, AREL1, ARHGAP29, ARHGAP36, ARSF, ARSI, ASCL3, ASGR2, ASPA, BBS9, C17orf113, C17orf75, C2orf66,
C3AR1, C8orf88, CACNG1, CARD18, CCDC13, CCDC97, CCN2, CCNH, CD163L1, CD48, CD86, CDC20B, CDH9, CDHR4, CDKN2A, CEP89, CFAP276, CGA, CLEC4E, CLTCL1, CNR1, COL9A2, CPLX4, CRADD, CSAG2,
CSNK1G1, CYP4Z1, DCTN4, DDN, DDX47, DEPP1, DMRTB1, DMRTC1B, DOCK2, EBF1, ECSIT, EGR3, EIF4G3, EMC9, EPO, ERAS, ERVV-2, ESR1, F2, FAIM2, FAM228A, FAM240C, FBXO40, FCER1G, FCRL1,
FER, FER1L6, FLACC1, FN1, FOLR1, GABRA2, GALNT14, GDNF, GJC2, GLIPR1L2, GMFG, GNG12, GNPDA1, GPR12, GPR176, GPR35, GPR61, GPRC5D, GRM6, H2BC12, H3C3, HELT, HES3, HESX1, HEXA,
HHAT, HLX, HP, ICAM5, IDH2, IFNE, IKZF3, INO80, ITGA10, KCNE4, KCNK9, KHDC4, KIAA1210, KIF2B, KIF4B, KRT86, KRTCAP3, LAPTM5, LCN1, LETM2, LIX1, LOC114841035, LPA, LRRC46, LTB4R,
LY6S, LY86, MAGOHB, MAP3K19, MAP6D1, MLANA, MLC1, MMP12, MOS, MS4A12, MS4A6E, MSR1, MTMR2, MUSK, MYADML2, MYBPHL, MYLK3, NAPA, NKPD1, NLRP3, NOTCH2NLR, NUGGC, OAS3, OLIG3, OPTC,
OR10A2, OR11G2, ORC3, OSR2, PABPC1L2B, PAGE4, PAPSS1, PAX2, PGM3, PGR, PIERCE1, PITX2, PLD6, PLEKHH3, PLIN1, PLN, PLPP4, PLXNB3, PNLIPRP2, PNRC1, PPP4R3B, PRR4, PRRX1, PTGER3, PTK6,
PTPN14, PURA, RAB3GAP1, RAG2, RALGAPA2, RARRES2, RETNLB, RFPL3, RHCE, RHEX, RLN1, RNASE11, RNF11, ROR2, RP1, RPL15, RPS13, RXRB, SCGB1A1, SEL1L2, SERF1B, SERPINB2, SERPINE3, SLC10A4, SLC2A2,
SLC2A7, SLC5A9, SLC6A2, SLC6A3, SLC7A14, SLC7A9, SLC9C2, SMTNL2, SOSTDC1, SPAG6, SPINK9, SPNS3, SPTLC2, STRC, SULF2, SUSD2, SYNE3, TBC1D10C, TBC1D31, TBX15, TCERG1L, TM4SF1, TM4SF19, TMEM190, TMIGD2,
TMPRSS11F, TNFRSF14, TNFRSF19, TNFSF10, TPPP, TRABD, TRIM60, TTBK1, VEGFD, VIPAS39, VN1R2, VRK3, WFDC5, WNT2, ZAN, ZBED6, ZMYND15, ZNF138, ZNF503, ZNF556, ZNF620, ZNF7, ZNF784

Silenced gene: MT-ND5
